Organism: Homo sapiens
Source: Harmonizome dataset LINCS L1000 CMAP Signatures of Differentially Expressed Genes for Small Molecules
Set type: small molecule perturbation
Association: gene-small molecule associations by differential expression of gene following small molecule perturbation
Measurement: gene expression by L1000 assay

Increased expression (154):
SNHG32, RNASET2, C1RL, CHN2, AKR1C3, H2BC5, SLC6A8, ZMIZ1, CDKN1C, WT1, NCOA3, SEMA5A, GLRX, PRAME, HBB, TSC22D3, STC1, TAP1, CXCL8, CASP1, FBP1, ASS1, PSMB8, FTH1, AQP3,
HMOX1, ARL6IP5, SSBP2, PDGFD, APOE, C1S, VDR, HBD, BNIP3L, NFIL3, S100A9, LTBP3, DDR1, APOL1, CD14, PFKM, SPAG4, SCPEP1, NR4A2, SQSTM1, CAT, GDF15, 1060P11.3, PLIN2, TNS3,
FBLN1, ISYNA1, SERPING1, CTSD, SELENOP, GOLGA8A, ARID5B, MAF, GCLC, GLUL, NFKBIA, KYNU, OGT, ENGASE, CPT1A, HLA-G, ANKRD10, BCL6, SERPINE2, BTG1, RGS2, COXFA4L2, STAT1, PER2, HTRA1,
TPP1, TNFAIP2, LGALS3BP, GAA, DEPTOR, ENO2, CFI, N4BP2L1, PLCB1, SULT1A1, C3, TBC1D9B, HILPDA, GM2A, MEIS1, SCAMP1, GALNT12, MXI1, CLU, CHI3L1, LXN, IFI44L, MAGEA3, EPHX1, SCG5,
HOXA5, NPTX2, SOD2, BST2, CPE, CP, NEAT1, MAGEA6, ECHDC2, CD163, IGFBP2, IFI30, HK2, ETV1, GRN, CA12, NDRG1, NREP, TSC22D1, LGALS3, IFITM1, NUPR1, BMP7, P4HTM, CREG1,
COL4A5, FAM13A, GAS1, AKR1C1, JUNB, OBSL1, S100A4, DEPP1, ST3GAL5, JUP, APOC1, AKR1C2, GBE1, TMT1A, HLA-F, S100A8, G6PD, TMEM45A, ALDOC, VEGFA, SH3BGRL, GPNMB, IGFBP5, CEBPD, VAT1,
PLAGL1, KCNN4, ACKR3, C1R

Decreased expression (84):
- ADRB2 (adrenoceptor beta 2)
- ALCAM (activated leukocyte cell adhesion molecule)
- ANXA3 (annexin A3)
- ARHGAP29 (Rho GTPase activating protein 29)
- ARHGDIB (Rho GDP dissociation inhibitor beta)
- CCK (cholecystokinin)
- CCND1 (cyclin D1)
- CDC42 (cell division cycle 42)
- CDK1 (cyclin dependent kinase 1)
- CENPA (centromere protein A)
- CENPE (centromere protein E)
- CENPU (centromere protein U)
- CEP55 (centrosomal protein 55)
- CKS1B (CDC28 protein kinase regulatory subunit 1B)
- CKS2 (CDC28 protein kinase regulatory subunit 2)
- CNN3 (calponin 3)
- CTNNAL1 (catenin alpha like 1)
- CX3CR1 (C-X3-C motif chemokine receptor 1)
- DCK (deoxycytidine kinase)
- DKK1 (dickkopf Wnt signaling pathway inhibitor 1)
- DSP (desmoplakin)
- DTL (denticleless E3 ubiquitin protein ligase adapter)
- ECT2 (epithelial cell transforming 2)
- ENPP1 (ectonucleotide pyrophosphatase/phosphodiesterase 1)
- FDFT1 (farnesyl-diphosphate farnesyltransferase 1)
- FOSL1 (FOS like 1, AP-1 transcription factor subunit)
- G0S2 (G0/G1 switch 2)
- GINS2 (GINS complex subunit 2)
- GTSE1 (G2 and S-phase expressed 1)
- HDGFL3 (HDGF like 3)
- HMGCS1 (3-hydroxy-3-methylglutaryl-CoA synthase 1)
- IL1B (interleukin 1 beta)
- INHBA (inhibin subunit beta A)
- INSIG1 (insulin induced gene 1)
- ITGA6 (integrin subunit alpha 6)
- JPT1 (Jupiter microtubule associated homolog 1)
- KLK10 (kallikrein related peptidase 10)
- KRT14 (keratin 14)
- KRT5 (keratin 5)
- LCK (LCK proto-oncogene, Src family tyrosine kinase)
- LDLR (low density lipoprotein receptor)
- LRRC15 (leucine rich repeat containing 15)
- LSM5 (LSM5 homolog, U6 small nuclear RNA and mRNA degradation associated)
- MAD2L1 (mitotic arrest deficient 2 like 1)
- MALL (mal, T cell differentiation protein like)
- MAP4K4 (mitogen-activated protein kinase kinase kinase kinase 4)
- MARCKS (myristoylated alanine rich protein kinase C substrate)
- MICAL2 (microtubule associated monooxygenase, calponin and LIM domain containing 2)
- MMP1 (matrix metallopeptidase 1)
- MMP10 (matrix metallopeptidase 10)
- MSMB (microseminoprotein beta)
- MSMO1 (methylsterol monooxygenase 1)
- MYBL1 (MYB proto-oncogene like 1)
- NGRN (neugrin, neurite outgrowth associated)
- NIBAN1 (niban apoptosis regulator 1)
- NLRP2 (NLR family pyrin domain containing 2)
- NRG1 (neuregulin 1)
- NUP85 (nucleoporin 85)
- PDGFA (platelet derived growth factor subunit A)
- PDLIM2 (PDZ and LIM domain 2)
- PEA15 (proliferation and apoptosis adaptor protein 15)
- PLAU (plasminogen activator, urokinase)
- PRSS23 (serine protease 23)
- PRSS3 (serine protease 3)
- SCUBE2 (signal peptide, CUB domain and EGF like domain containing 2)
- SERPINB2 (serpin family B member 2)
- SMURF2 (SMAD specific E3 ubiquitin protein ligase 2)
- SNRPB (small nuclear ribonucleoprotein polypeptides B and B1)
- SORBS3 (sorbin and SH3 domain containing 3)
- STEAP1 (STEAP family member 1)
- STMN1 (stathmin 1)
- TGFBR2 (transforming growth factor beta receptor 2)
- TM4SF1 (transmembrane 4 L six family member 1)
- TOP2A (DNA topoisomerase II alpha)
- TPSAB1 (tryptase alpha/beta 1)
- TPSB2 (tryptase beta 2)
- TUBB2A (tubulin beta 2A class IIa)
- TUBB3 (tubulin beta 3 class III)
- TUBB4B (tubulin beta 4B class IVb)
- UBE2S (ubiquitin conjugating enzyme E2 S)
- UPP1 (uridine phosphorylase 1)
- YWHAH (tyrosine 3-monooxygenase/tryptophan 5-monooxygenase activation protein eta)
- ZBTB18 (zinc finger and BTB domain containing 18)
- ZWINT (ZW10 interacting kinetochore protein)

Gene list: BRD-K49328571_dasatinib_HME1_24_h_0.04_um
